# Tirabrutinib (hydrochloride)_NCI-H23

Organism: Homo sapiens
Source: Harmonizome dataset Tahoe Therapeutics Tahoe 100M Perturbation Atlas
Set type: drug perturbation
Association: gene-drug perturbation associations by differential expression of gene following drug perturbation
Measurement: gene expression by RNA-seq

Tirabrutinib (hydrochloride) perturbation in NCI-H23 cell line (Tahoe Therapeutics)

Increased expression (100):
- EEF2 (eukaryotic translation elongation factor 2)
- PABPC1 (poly(A) binding protein cytoplasmic 1)
- HSP90AB1 (heat shock protein 90 alpha family class B member 1)
- TXNRD1 (thioredoxin reductase 1)
- KRT18 (keratin 18)
- ZCCHC7 (zinc finger CCHC-type containing 7)
- RAD51B (RAD51 paralog B)
- TOP2A (DNA topoisomerase II alpha)
- HSPA5 (heat shock protein family A (Hsp70) member 5)
- KDM2A (lysine demethylase 2A)
- CSDE1 (cold shock domain containing E1)
- COPA (coat protein complex I subunit alpha)
- BBX (BBX high mobility group box domain containing)
- SMCHD1 (structural maintenance of chromosomes flexible hinge domain containing 1)
- NCAPD2 (non-SMC condensin I complex subunit D2)
- UBE2H (ubiquitin conjugating enzyme E2 H)
- TRIO (trio Rho guanine nucleotide exchange factor)
- ADAR (adenosine deaminase RNA specific)
- POLR2A (RNA polymerase II subunit A)
- EEF1A1 (eukaryotic translation elongation factor 1 alpha 1)
- XPO1 (exportin 1)
- KMT2C (lysine methyltransferase 2C)
- PRKDC (protein kinase, DNA-activated, catalytic subunit)
- SYNE2 (spectrin repeat containing nuclear envelope protein 2)
- NFAT5 (nuclear factor of activated T cells 5)
- CALM2 (calmodulin 2)
- PHIP (PHIP subunit of CUL4-Ring ligase complex)
- GOLGA4 (golgin A4)
- MED13L (mediator complex subunit 13L)
- ZNF292 (zinc finger protein 292)
- WNK1 (WNK lysine deficient protein kinase 1)
- YWHAZ (tyrosine 3-monooxygenase/tryptophan 5-monooxygenase activation protein zeta)
- SNRNP200 (small nuclear ribonucleoprotein U5 subunit 200)
- HNRNPA2B1 (heterogeneous nuclear ribonucleoprotein A2/B1)
- MKI67 (marker of proliferation Ki-67)
- SBNO1 (strawberry notch homolog 1)
- SPTBN1 (spectrin beta, non-erythrocytic 1)
- BNIP3L (BCL2 interacting protein 3 like)
- ATXN2 (ataxin 2)
- ESYT2 (extended synaptotagmin 2)
- CAMKMT (calmodulin-lysine N-methyltransferase)
- COG5 (component of oligomeric golgi complex 5)
- CTNNA1 (catenin alpha 1)
- MYH9 (myosin heavy chain 9)
- KMT2E (lysine methyltransferase 2E (inactive))
- NPM1 (nucleophosmin 1)
- CKAP5 (cytoskeleton associated protein 5)
- TEAD1 (TEA domain transcription factor 1)
- HELZ (helicase with zinc finger)
- CSNK1A1 (casein kinase 1 alpha 1)
- SRGAP1 (SLIT-ROBO Rho GTPase activating protein 1)
- TPX2 (TPX2 microtubule nucleation factor)
- SBF2 (SET binding factor 2)
- DIAPH3 (diaphanous related formin 3)
- TPM3 (tropomyosin 3)
- RLIM (ring finger protein, LIM domain interacting)
- CANX (calnexin)
- HSP90B1 (heat shock protein 90 beta family member 1)
- CCNL1 (cyclin L1)
- PLCB4 (phospholipase C beta 4)
- PPP2R5E (protein phosphatase 2 regulatory subunit B'epsilon)
- PCNX1 (pecanex 1)
- DYNC1H1 (dynein cytoplasmic 1 heavy chain 1)
- OGA (O-GlcNAcase)
- MARCHF4 (membrane associated ring-CH-type finger 4)
- SEC31A (SEC31 homolog A, COPII component)
- CEP192 (centrosomal protein 192)
- RB1CC1 (RB1 inducible coiled-coil 1)
- HP1BP3 (heterochromatin protein 1 binding protein 3)
- TFG (trafficking from ER to golgi regulator)
- GNAI3 (G protein subunit alpha i3)
- KCNQ5 (potassium voltage-gated channel subfamily Q member 5)
- PPP6R3 (protein phosphatase 6 regulatory subunit 3)
- AHNAK (AHNAK nucleoprotein)
- ANO6 (anoctamin 6)
- DLGAP5 (DLG associated protein 5)
- UBR5 (ubiquitin protein ligase E3 component n-recognin 5)
- COPB1 (coat protein complex I subunit beta 1)
- KHDC4 (KH domain containing 4, pre-mRNA splicing factor)
- CAMTA1 (calmodulin binding transcription activator 1)
- SMC4 (structural maintenance of chromosomes 4)
- ERC1 (ELKS/RAB6-interacting/CAST family member 1)
- ZBTB35 (zinc finger and BTB domain containing 35)
- EIF4B (eukaryotic translation initiation factor 4B)
- FXR1 (FMR1 autosomal homolog 1)
- ARF4 (ARF GTPase 4)
- TFPI2 (tissue factor pathway inhibitor 2)
- H1-0 (H1.0 linker histone)
- KCMF1 (potassium channel modulatory factor 1)
- SRRM2 (serine/arginine repetitive matrix 2)
- AP3B1 (adaptor related protein complex 3 subunit beta 1)
- CENPF (centromere protein F)
- RRM2 (ribonucleotide reductase regulatory subunit M2)
- PRPF8 (pre-mRNA processing factor 8)
- USP9X (ubiquitin specific peptidase 9 X-linked)
- NR6A1 (nuclear receptor subfamily 6 group A member 1)
- WASF2 (WASP family member 2)
- YWHAE (tyrosine 3-monooxygenase/tryptophan 5-monooxygenase activation protein epsilon)
- CLTC (clathrin heavy chain)
- HNRNPU (heterogeneous nuclear ribonucleoprotein U)

Decreased expression (100):
- AKAP12 (A-kinase anchoring protein 12)
- ITPR2 (inositol 1,4,5-trisphosphate receptor type 2)
- TMSB10 (thymosin beta 10)
- MTHFD1L (methylenetetrahydrofolate dehydrogenase (NADP+ dependent) 1 like)
- IFI6 (interferon alpha inducible protein 6)
- GAPDH (glyceraldehyde-3-phosphate dehydrogenase)
- OSMR (oncostatin M receptor)
- SCD (stearoyl-CoA desaturase)
- ACTG1 (actin gamma 1)
- THSD4 (thrombospondin type 1 domain containing 4)
- HLA-B (major histocompatibility complex, class I, B)
- PDE10A (phosphodiesterase 10A)
- YWHAB (tyrosine 3-monooxygenase/tryptophan 5-monooxygenase activation protein beta)
- VIM (vimentin)
- AFF3 (ALF transcription elongation factor 3)
- PTMA (prothymosin alpha)
- IER3 (immediate early response 3)
- PITPNC1 (phosphatidylinositol transfer protein cytoplasmic 1)
- RPL35A (ribosomal protein L35a)
- TPT1 (tumor protein, translationally-controlled 1)
- RPL37 (ribosomal protein L37)
- RIMS2 (regulating synaptic membrane exocytosis 2)
- HMGA2 (high mobility group AT-hook 2)
- RPS3 (ribosomal protein S3)
- RPS8 (ribosomal protein S8)
- PARP14 (poly(ADP-ribose) polymerase family member 14)
- RPL37A (ribosomal protein L37a)
- EIF4G3 (eukaryotic translation initiation factor 4 gamma 3)
- DOCK5 (dedicator of cytokinesis 5)
- MDGA2 (MAM domain containing glycosylphosphatidylinositol anchor 2)
- RPL26 (ribosomal protein L26)
- RPS19 (ribosomal protein S19)
- STC1 (stanniocalcin 1)
- TM4SF1 (transmembrane 4 L six family member 1)
- SMURF2 (SMAD specific E3 ubiquitin protein ligase 2)
- CAVIN1 (caveolae associated protein 1)
- LOC102724023 (glutamine amidotransferase class 1 domain containing 3B)
- RPL38 (ribosomal protein L38)
- YBX3 (Y-box binding protein 3)
- KTN1 (kinectin 1)
- TANC2 (tetratricopeptide repeat, ankyrin repeat and coiled-coil containing 2)
- ITGA2 (integrin subunit alpha 2)
- EIF5B (eukaryotic translation initiation factor 5B)
- IGF1R (insulin like growth factor 1 receptor)
- RYR3 (ryanodine receptor 3)
- SVIL (supervillin)
- RPLP1 (ribosomal protein lateral stalk subunit P1)
- MT2A (metallothionein 2A)
- ATP11A (ATPase phospholipid transporting 11A)
- RPL9 (ribosomal protein L9)
- RPS27 (ribosomal protein S27)
- TPM4 (tropomyosin 4)
- PHLDB2 (pleckstrin homology like domain family B member 2)
- PRH1 (proline rich protein HaeIII subfamily 1)
- RPL34 (ribosomal protein L34)
- MARCKS (myristoylated alanine rich protein kinase C substrate)
- EXT1 (exostosin glycosyltransferase 1)
- RPL31 (ribosomal protein L31)
- GRAMD1B (GRAM domain containing 1B)
- HSP90AA1 (heat shock protein 90 alpha family class A member 1)
- RPS6 (ribosomal protein S6)
- NCOA7 (nuclear receptor coactivator 7)
- WWOX (WW domain containing oxidoreductase)
- SLC4A7 (solute carrier family 4 member 7)
- RPS12 (ribosomal protein S12)
- S100A10 (S100 calcium binding protein A10)
- RPS21 (ribosomal protein S21)
- S100A11 (S100 calcium binding protein A11)
- BASP1 (brain abundant membrane attached signal protein 1)
- MCL1 (MCL1 apoptosis regulator, BCL2 family member)
- KPNB1 (karyopherin subunit beta 1)
- ERO1A (endoplasmic reticulum oxidoreductase 1 alpha)
- DNAH14 (dynein axonemal heavy chain 14)
- TFPI (tissue factor pathway inhibitor)
- RPS10 (ribosomal protein S10)
- DFFA (DNA fragmentation factor subunit alpha)
- IMMP2L (inner mitochondrial membrane peptidase subunit 2)
- DIAPH2 (diaphanous related formin 2)
- ATG7 (autophagy related 7)
- RPL36 (ribosomal protein L36)
- FMNL2 (formin like 2)
- TCIM (transcriptional and immune response regulator)
- AGAP1 (ArfGAP with GTPase domain, ankyrin repeat and PH domain 1)
- NTSR1 (neurotensin receptor 1)
- LOXL2 (lysyl oxidase like 2)
- RASSF8 (Ras association domain family member 8)
- BMERB1 (bMERB domain containing 1)
- SUMF1 (sulfatase modifying factor 1)
- RPS15 (ribosomal protein S15)
- RPS24 (ribosomal protein S24)
- CLDN1 (claudin 1)
- RPL36A (ribosomal protein L36a)
- GNAS (GNAS complex locus)
- RPL23 (ribosomal protein L23)
- SEMA3C (semaphorin 3C)
- COL5A2 (collagen type V alpha 2 chain)
- CDK17 (cyclin dependent kinase 17)
- EIF2AK2 (eukaryotic translation initiation factor 2 alpha kinase 2)
- IFIH1 (interferon induced with helicase C domain 1)
- RPL30 (ribosomal protein L30)
